Genes Up-Regulated In HD Grade 1 Markers In Human Caudate Nucleus (HG-U133A) GSE3790
Homo sapiens, Enrichr library HDSigDB Human 2021

Study: GSE3790
Set type: gene signatures collected for Huntington's disease research
Resource: https://www.hdinhd.org/

Genes (70):
- ADCY2 (adenylate cyclase 2)
- AEBP1 (AE binding protein 1)
- AFF1 (ALF transcription elongation factor 1)
- APLNR (apelin receptor)
- AQP1 (aquaporin 1 (Colton blood group))
- ASCL1 (achaete-scute family bHLH transcription factor 1)
- ATP2B4 (ATPase plasma membrane Ca2+ transporting 4)
- BDH2 (3-hydroxybutyrate dehydrogenase 2)
- C4A (complement C4A (Chido/Rodgers blood group))
- C4B (complement C4B (Chido/Rodgers blood group))
- C4B_2 (complement component 4B (Chido/Rodgers blood group), copy 2)
- CD44 (CD44 molecule (IN blood group))
- CDKN1C (cyclin dependent kinase inhibitor 1C)
- CSRP2 (cysteine and glycine rich protein 2)
- CTBP2 (C-terminal binding protein 2)
- DTNA (dystrobrevin alpha)
- EFEMP1 (EGF-like fibulin extracellular matrix protein 1)
- EFHD1 (EF-hand domain family member D1)
- EFS (embryonal Fyn-associated substrate)
- ERBIN (erbb2 interacting protein)
- ERLIN2 (ER lipid raft associated 2)
- EZR (ezrin)
- FABP5 (fatty acid binding protein 5)
- FABP5P3 (fatty acid binding protein 5 pseudogene 3)
- FAM107A (family with sequence similarity 107 member A)
- GFAP (glial fibrillary acidic protein)
- GJA1 (gap junction protein alpha 1)
- GRAMD2B (GRAM domain containing 2B)
- HMGB2 (high mobility group box 2)
- HOXC10 (homeobox C10)
- HSPB8 (heat shock protein family B (small) member 8)
- ID2 (inhibitor of DNA binding 2)
- ID3 (inhibitor of DNA binding 3)
- ITGB4 (integrin subunit beta 4)
- ITPKB (inositol-trisphosphate 3-kinase B)
- LAMP2 (lysosome associated membrane protein 2)
- LGALS3 (galectin 3)
- MAP4K4 (mitogen-activated protein kinase kinase kinase kinase 4)
- MBP (myelin basic protein)
- MT1X (metallothionein 1X)
- MT2A (metallothionein 2A)
- MYBPC1 (myosin binding protein C1)
- NACC2 (NACC family member 2)
- NR2F1 (nuclear receptor subfamily 2 group F member 1)
- PCDH9 (protocadherin 9)
- PDE4DIP (phosphodiesterase 4D interacting protein)
- PLSCR4 (phospholipid scramblase 4)
- PTPRK (protein tyrosine phosphatase receptor type K)
- RASL12 (RAS like family 12)
- RHOBTB3 (Rho related BTB domain containing 3)
- RO60 (Ro60, Y RNA binding protein)
- S100A6 (S100 calcium binding protein A6)
- SDC4 (syndecan 4)
- SEMA6A (semaphorin 6A)
- SEPTIN4 (septin 4)
- SMC1A (structural maintenance of chromosomes 1A)
- SRPX (sushi repeat containing protein X-linked)
- ST18 (ST18 C2H2C-type zinc finger transcription factor)
- STAG2 (STAG2 cohesin complex component)
- TAX1BP3 (Tax1 binding protein 3)
- TCF4 (transcription factor 4)
- TCF7L2 (transcription factor 7 like 2)
- TJP2 (tight junction protein 2)
- TMEM255A (transmembrane protein 255A)
- TNS1 (tensin 1)
- TOB2 (transducer of ERBB2, 2)
- TXNIP (thioredoxin interacting protein)
- VCAN (versican)
- ZCCHC24 (zinc finger CCHC-type containing 24)
- ZEB2 (zinc finger E-box binding homeobox 2)
